Organism: Homo sapiens
Source: Enrichr library LINCS L1000 Chem Pert
Set type: genes differentially expressed after treatment with a drug or compound
Resource: https://clue.io/

Up-regulated or higher (42):
ZNF329, HEATR1, RREB1, RPL18, VEGFA, RNASEH2A, PLXDC1, INPP5D, HSPG2, LAX1, SLC3A2, SMYD3, GNAI3, SLC29A1, PLXNA1, DSG2, HAVCR1, RPA2, SLC38A6, RIMS2, RFX1, IL6ST, COL4A3, PLPBP, PPP1R14B,
PLSCR2, PRX, SLC30A10, SPINK2, ATP2B2, SRC, FAH, RGS5, SSTR3, ATP6V1C1, TAF6, CDK13, TGFB3, LRP10, DTNA, RFPL2, HMOX1

Down-regulated or lower (23):
- ANXA11 (annexin A11)
- APOC4 (apolipoprotein C4)
- APOD (apolipoprotein D)
- APOOL (apolipoprotein O like)
- ASGR2 (asialoglycoprotein receptor 2)
- ASH1L (ASH1 like histone lysine methyltransferase)
- BRCA2 (BRCA2 DNA repair associated)
- CARMIL1 (capping protein regulator and myosin 1 linker 1)
- CCR1 (C-C motif chemokine receptor 1)
- CPA2 (carboxypeptidase A2)
- DR1 (down-regulator of transcription 1)
- ERN1 (endoplasmic reticulum to nucleus signaling 1)
- EXT1 (exostosin glycosyltransferase 1)
- GH1 (growth hormone 1)
- HNRNPA3 (heterogeneous nuclear ribonucleoprotein A3)
- NRP1 (neuropilin 1)
- PLXND1 (plexin D1)
- RAB27A (RAB27A, member RAS oncogene family)
- SESN1 (sestrin 1)
- SPAG1 (sperm associated antigen 1)
- URI1 (URI1 prefoldin like chaperone)
- ZNF148 (zinc finger protein 148)
- ZSCAN2 (zinc finger and SCAN domain containing 2)

Set: CPC004 HEPG2 6H-triflupromazine hydrochloride-10.0
